# CPC001 HA1E 24H-cyclosporin a-10.0

Organism: Homo sapiens
Source: Enrichr library LINCS L1000 Chem Pert
Set type: genes differentially expressed after treatment with a drug or compound
Resource: https://clue.io/

Up-regulated or higher (87):
SKA1, NUDT9, ALG12, CTTN, TCEAL4, ALDH9A1, EPHX2, LIMCH1, TXNRD1, NRXN2, ITGB5, RBKS, PDE4DIP, IGHMBP2, YME1L1, ITGA2B, TAFAZZIN, PRPF18, LAMP2, IFNAR1, IER3, SPATA6, HS3ST3A1, IL6ST, NR4A2,
OSBPL7, NRIP3, SNX11, SMPD1, CLEC1B, GYS1, ITGB1BP1, CA3, ASPN, CAST, WSB1, IL16, CYP2E1, ZNF407, EPS8, CTNNAL1, MOG, CLINT1, DPT, ENDOU, COQ8B, TNFRSF11B, PCSK2, CPD, HGD,
PTMA, CDH3, SH2D3A, CCKBR, BRD3OS, DCTD, CCNB2, CARD8, DNMT1, LGR4, TJAP1, UBR7, TRAPPC13, ZNF33B, KNG1, CELF2, DYNC2LI1, ALDOA, RNF167, MVB12B, CBLL1, MAPKBP1, P2RY13, CTSB, TAPBPL,
DYNLT3, LMX1B, SPICE1, INO80B, AKR1C3, ABCB6, ARSD, PLEKHH3, SIGLEC8, RPAIN, KCND3, LOC100131298

Down-regulated or lower (68):
ABCA5, ABHD5, ACSBG1, ADCY2, AFF1, AKR1C1, ANO10, AP1S1, AP1S2, APC2, ARHGAP25, ARL4C, ARTN, ATP7A, BEX4, BTC, BUB1, C6orf62, CACTIN, CAPRIN2, CCDC33, CD320, CD69, CENPS, CEP135,
CEP57, COL8A1, COLGALT2, CPNE3, CSGALNACT2, CYLD, DCPS, DHRS2, DICER1, DNAJC4, DPYD, DYRK1B, EPHA7, ERG, EVA1B, FDPS, FNDC4, GPC1, GULP1, H4C4, HEBP2, HHEX, HLF, HSBP1, ITGB4,
NIBAN1, NTRK2, P2RY14, PLXND1, PRB1, PUM2, PVRIG, RALGDS, RBCK1, RMC1, ZNF821, ZNF862, ZSCAN5A, ZSWIM1, ZWILCH, ZWINT, ZXDB, ZXDC
